Gene set: PPP1CA
Species: Homo sapiens
Database: Harmonizome dataset CM4AI KOLF21J CRISPRi Gene Perturbation Atlas
Description: protein phosphatase 1, catalytic subunit, alpha isozyme. The protein encoded by this gene is one of the three catalytic subunits of protein phosphatase 1 (PP1). PP1 is a serine/threonine specific protein phosphatase known to be involved in the regulation of a variety of cellular processes, such as cell division, glycogen metabolism, muscle contractility, protein synthesis, and HIV-1 viral transcription. Increased PP1 activity has been observed in the end stage of heart failure. Studies in both human and mice suggest that PP1 is an important regulator of cardiac function. Mouse studies also suggest that PP1 functions as a suppressor of learning and memory. Three alternatively spliced transcript variants encoding different isoforms have been found for this gene. [provided by RefSeq, Jul 2008] (NCBI Entrez Gene Database, 5499)
Set type: gene perturbation
Association: gene-gene perturbation associations by differential expression of gene A following perturbation of gene B
Measurement: gene expression by RNA-seq

Increased expression (250):
FGF20, LRRC56, UCP1, PDE7B, LILRB4, GABRA4, RPE65, SSTR5, DIRAS2, C19orf67, TRIM74, LMO1, OR2AG1, GSTM2, COLEC10, ADGRE3, SPAM1, NANOS3, NXPH3, EPPIN, MBLAC1, TBX15, UMOD, PDZD7, SLC39A2,
BIRC3, ITIH4, SPON2, TDO2, ST8SIA4, SCIN, TPH1, DSPP, LKAAEAR1, GHRH, SPINT4, SPHK1, TSHZ1, ACOT12, THRSP, POSTN, MS4A15, KYNU, LGI1, HIPK4, HBZ, TMEM276-ZFTRAF1, B3GNT8, MMP20, ASCL3,
TNFRSF13B, SPMAP1, CYP2C8, C1QTNF9B, WNT16, TSPAN1, KHDC1L, OR10X1, PCDHGC5, FOXD4L5, S100P, PRR4, GBP3, ERVW-1, GNGT2, TEKTL1, LRRC8C-DT, CIMAP1B, H4C14, STPG3, MEIOSIN, H2BW1, KASH5, NSG2, CCN3,
RASAL3, C6orf118, IRF4, GDA, ZNF436, IZUMO4, FPR2, USH1G, NTRK2, SRL, GPR75, SIX6, PANX3, PTGDR2, DSG1, C1QTNF2, SLC9A2, APOBEC4, ZAN, HSPB6, MIP, MIA, SCRT2, OR2AT4, CKM,
FOXQ1, DNAH8, KCNK3, QNG1, DUOX2, LRRIQ3, MAP3K19, C22orf31, KLHL41, FAM177B, SLC11A1, DRD3, S100Z, CLRN3, CRYBB3, GAGE10, MR1, OR56A4, DRC7, NXNL1, SIAH3, IL21R, VNN1, DPRX, EOMES,
C2CD4D, HCK, KCNV1, POU4F1, SLC17A8, RBM24, NT5DC4, RIBC1, SIGLEC15, CSF1R, CNGB1, HLA-DOB, HLA-DQA1, SAMD7, LMX1A, PRR23A, ITGB2, IL40, SEC14L3, GRIN3B, GRIN3A, TM4SF19, SAMD9, PRPH2, ZP1,
KPNA7, MAGEB17, ZPLD1, MZB1, CCNO, PIK3R6, SEZ6L, HPX, CLCA1, PAGE2B, CDC20B, RNF224, ART1, CYP3A43, TTC36, ZNF534, APOD, ENDOU, KCNK16, ZNF831, PCDHGB1, NXF3, MYF5, STRC, HMGB1,
A3GALT2, PLIN5, FERMT3, RNF11, NFXL1, SYT4, MXD3, ZFP36, CNTN3, PLA2G15, ZNF624, FAM209B, TMEM102, EXOSC7, ACTB, PSMA4, EIF3M, UBE2Z, ALYREF, LRRC75A, UBE2F, TRIOBP, TCEAL2, TMEM231, SHANK1,
ZNF517, COL9A2, COA8, TAP2, ZNF66, UBE2B, BAIAP3, CFAP210, CACTIN, H2BC5, EIF5, RUMY3, TUBB3, FNDC3A, PSMC1, SPINK8, DIRAS1, SIVA1, HS3ST3B1, USP4, VPS72, CDX4, SLC3A2, DGUOK, REXO5,
ITGAE, GSR, WDR12, MCOLN1, GBE1, RGS19, NUDT6, DAAM2, FAU, GLO1, RTL8B, PNPLA8, KLHL25, CRACR2A, NUAK2, TOB2, DBN1, STX1B, NME2, MYSM1, TTC7A, MRM3, MMD, CDC42EP4, ARPC3

Decreased expression (124):
- RAB24 (RAB24, member RAS oncogene family)
- GNB3 (G protein subunit beta 3)
- DNALI1 (dynein axonemal light intermediate chain 1)
- ADGRL3 (adhesion G protein-coupled receptor L3)
- CSMD3 (CUB and Sushi multiple domains 3)
- PTX3 (pentraxin 3)
- CDH9 (cadherin 9)
- MEP1B (meprin A subunit beta)
- ETNPPL (ethanolamine-phosphate phospho-lyase)
- SCARA5 (scavenger receptor class A member 5)
- SHBG (sex hormone binding globulin)
- DPPA3 (developmental pluripotency associated 3)
- BMX (BMX non-receptor tyrosine kinase)
- LONRF2 (LON peptidase N-terminal domain and ring finger 2)
- NPIPA5 (nuclear pore complex interacting protein family member A5)
- ARL11 (ARF like GTPase 11)
- PRDM16 (PR/SET domain 16)
- NAP1L5 (nucleosome assembly protein 1 like 5)
- CD86 (CD86 molecule)
- CYGB (cytoglobin)
- ZNF99 (zinc finger protein 99)
- TAS2R30 (taste 2 receptor member 30)
- CNTFR (ciliary neurotrophic factor receptor)
- KCND1 (potassium voltage-gated channel subfamily D member 1)
- PLCD4 (phospholipase C delta 4)
- CDH26 (cadherin 26)
- ILDR2 (immunoglobulin like domain containing receptor 2)
- NAT1 (N-acetyltransferase 1)
- H4C1 (H4 clustered histone 1)
- GCNT3 (glucosaminyl (N-acetyl) transferase 3, mucin type)
- NR1D1 (nuclear receptor subfamily 1 group D member 1)
- NPFF (neuropeptide FF-amide peptide precursor)
- TLR5 (toll like receptor 5)
- FOXD1 (forkhead box D1)
- PCDHA7 (protocadherin alpha 7)
- CPSF4L (cleavage and polyadenylation specific factor 4 like)
- C1orf202 (chromosome 1 open reading frame 202)
- TTLL10 (tubulin tyrosine ligase like 10)
- BCAN (brevican)
- SWSAP1 (SWIM-type zinc finger 7 associated protein 1)
- METTL25 (methyltransferase like 25)
- NDUFS1 (NADH:ubiquinone oxidoreductase core subunit S1)
- PTTG1IP (PTTG1 interacting protein)
- THUMPD1 (THUMP domain 1 NAT10 acetyltransferase adaptor)
- RHBDF2 (rhomboid 5 homolog 2)
- C12orf60 (chromosome 12 open reading frame 60)
- AFAP1L1 (actin filament associated protein 1 like 1)
- PI4KB (phosphatidylinositol 4-kinase beta)
- UBL3 (ubiquitin like 3)
- PM20D1 (peptidase M20 domain containing 1)
- CASR (calcium sensing receptor)
- GPKOW (G-patch domain and KOW motifs)
- DEPTOR (DEP domain containing MTOR interacting protein)
- WBP2 (WW domain binding protein 2)
- BRWD1 (bromodomain and WD repeat domain containing 1)
- ADCY6 (adenylate cyclase 6)
- UMAD1 (UBAP1-MVB12-associated (UMA) domain containing 1)
- FGF11 (fibroblast growth factor 11)
- LACC1 (laccase domain multifunctional purine nucleosidase 1)
- ZNF706 (zinc finger protein 706)
- SPP1 (secreted phosphoprotein 1)
- SLF1 (SMC5/6 complex localization factor 1)
- PPP1CA (protein phosphatase 1 catalytic subunit alpha)
- TRABD2A (TraB domain containing 2A)
- STK33 (serine/threonine kinase 33)
- ABCA5 (ATP binding cassette subfamily A member 5)
- FAXDC2 (fatty acid hydroxylase domain containing 2)
- NUP133 (nucleoporin 133)
- PRMT8 (protein arginine methyltransferase 8)
- MSL2 (MSL complex subunit 2)
- NFIB (nuclear factor I B)
- CPD (carboxypeptidase D)
- NPDC1 (neural proliferation, differentiation and control 1)
- DTNA (dystrobrevin alpha)
- POU2F2 (POU class 2 homeobox 2)
- CRTAC1 (cartilage acidic protein 1)
- FES (FES proto-oncogene, tyrosine kinase)
- DPP7 (dipeptidyl peptidase 7)
- VWDE (von Willebrand factor D and EGF domains)
- LMLN (leishmanolysin like peptidase)
- ZNF879 (zinc finger protein 879)
- THOP1 (thimet oligopeptidase 1)
- CYBA (cytochrome b-245 alpha chain)
- TYRO3 (TYRO3 protein tyrosine kinase)
- CFDP1 (chromatin remodeling protein CFDP1)
- BCHE (butyrylcholinesterase)
- TM6SF1 (transmembrane 6 superfamily member 1)
- TMEM221 (transmembrane protein 221)
- PMFBP1 (polyamine modulated factor 1 binding protein 1)
- C6orf52 (chromosome 6 open reading frame 52)
- GPD2 (glycerol-3-phosphate dehydrogenase 2)
- AP3M1 (adaptor related protein complex 3 subunit mu 1)
- GNA12 (G protein subunit alpha 12)
- FAM50B (family with sequence similarity 50 member B)
- CHRNB1 (cholinergic receptor nicotinic beta 1 subunit)
- JAKMIP2 (janus kinase and microtubule interacting protein 2)
- SON (SON DNA and RNA binding protein)
- LDAH (lipid droplet associated hydrolase)
- SACK1E (scaffolding CK1 anchoring protein E)
- LRP2BP (LRP2 binding protein)
- TNIP1 (TNFAIP3 interacting protein 1)
- TMEM43 (transmembrane protein 43)
- HSPA12B (heat shock protein family A (Hsp70) member 12B)
- WDR73 (WD repeat domain 73)
- ZNF69 (zinc finger protein 69)
- CLTRN (collectrin, amino acid transport regulator)
- TUBGCP6 (tubulin gamma complex component 6)
- DISP2 (dispatched RND transporter family member 2)
- ERICH6 (glutamate rich 6)
- CORO1A (coronin 1A)
- GAL3ST4 (galactose-3-O-sulfotransferase 4)
- TRIM47 (tripartite motif containing 47)
- MAP2K1 (mitogen-activated protein kinase kinase 1)
- LMO3 (LIM domain only 3)
- PPP2R5C (protein phosphatase 2 regulatory subunit B'gamma)
- KLHL3 (kelch like family member 3)
- TRABD (TraB domain containing)
- SYNPR (synaptoporin)
- THRA (thyroid hormone receptor alpha)
- TIMM23B (translocase of inner mitochondrial membrane 23 homolog B)
- DBF4B (DBF4B-CDC7 kinase regulatory subunit)
- EFNA2 (ephrin A2)
- ZNF207 (zinc finger protein 207)
- FLYWCH1 (FLYWCH-type zinc finger 1)
